Organism: Homo sapiens
Source: Harmonizome dataset CMAP Signatures of Differentially Expressed Genes for Small Molecules
Set type: small molecule perturbation
Association: gene-small molecule associations by differential expression of gene following small molecule perturbation
Measurement: gene expression by microarray

Increased expression (100):
CTH CXCR4 STK4 DNAJC12 OASL RUNDC3B SPTLC1 NEU1 SSBP2 STC1 TUBB2B TNFRSF10B CDKN1A SYNE3 STOM PMAIP1 SLC35A2 PELI1 SLC30A1 ST3GAL5 BMAL1 KCNH2 TRAFD1 SORBS1 PRKAR2B
RHOB TUFT1 SELENOP RGS4 LPCAT3 ASMTL IL1RAP GFPT2 RMC1 BAMBI UAP1L1 SH3GL3 CDC42EP3 IL7 H1-10 ELOVL4 PLA2G15 TAOK3 MMP1 RAB8B GTF2B FABP4 RAB11FIP1 STARD5 DNAJB1
PDE4DIP ADRB2 CPM IL11 EXT1 NUP62CL HSPA2 KIF16B RGL1 INSIG1 SERPINE1 CFAP69 NPC1 TBPL1 MLF1 EGR2 ATP8A1 APP ABCG1 KCNJ2 ZC3H12A FARP2 SYT11 ABAT SYT1
ABTB2 NEDD9 AQP3 ARG2 BAIAP2 DUSP1 DENND3 CCN1 PTGER4 RPS6KA2 STK17B SERPINI1 NR4A2 MCTP1 CCN2 CCND3 TPST2 ANGPTL4 CRISPLD2 BMP6 DUSP10 LMCD1 PCDH9 ELF3 PMS2P2

Decreased expression (100):
- EEF2KMT (eukaryotic elongation factor 2 lysine methyltransferase)
- STBD1 (starch binding domain 1)
- NOL12 (nucleolar protein 12)
- LRRC37A3 (leucine rich repeat containing 37 member A3)
- PLEKHA6 (pleckstrin homology domain containing A6)
- FOSL1 (FOS like 1, AP-1 transcription factor subunit)
- RBM39 (RNA binding motif protein 39)
- KDM4D (lysine demethylase 4D)
- CBR3 (carbonyl reductase 3)
- RBM23 (RNA binding motif protein 23)
- CPSF7 (cleavage and polyadenylation specific factor 7)
- SMG9 (SMG9 nonsense mediated mRNA decay factor)
- DEPDC1 (DEP domain containing 1)
- COA7 (cytochrome c oxidase assembly factor 7)
- SOX12 (SRY-box transcription factor 12)
- HAS2 (hyaluronan synthase 2)
- ZSCAN31 (zinc finger and SCAN domain containing 31)
- GPR87 (G protein-coupled receptor 87)
- LMNB1 (lamin B1)
- B3GNT3 (UDP-GlcNAc:betaGal beta-1,3-N-acetylglucosaminyltransferase 3)
- LRRC41 (leucine rich repeat containing 41)
- HDAC7 (histone deacetylase 7)
- RNF126P1 (ring finger protein 126 pseudogene 1)
- FAM169A (family with sequence similarity 169 member A)
- BCAR3 (BCAR3 adaptor protein, NSP family member)
- HMGA2 (high mobility group AT-hook 2)
- TLCD3A (TLC domain containing 3A)
- CDK5RAP2 (CDK5 regulatory subunit associated protein 2)
- ADNP (activity dependent neuroprotector homeobox)
- DUSP4 (dual specificity phosphatase 4)
- MLPH (melanophilin)
- ARHGEF5 (Rho guanine nucleotide exchange factor 5)
- ZBED1 (zinc finger BED-type containing 1)
- ZNF358 (zinc finger protein 358)
- NMI (N-myc and STAT interactor)
- TGFB1I1 (transforming growth factor beta 1 induced transcript 1)
- NFKB1 (nuclear factor kappa B subunit 1)
- PLK1 (polo like kinase 1)
- SIM2 (SIM bHLH transcription factor 2)
- LPAR1 (lysophosphatidic acid receptor 1)
- FAAP24 (FA core complex associated protein 24)
- ZFHX3 (zinc finger homeobox 3)
- SFMBT1 (Scm like with four mbt domains 1)
- SMAGP (small cell adhesion glycoprotein)
- EXOSC10 (exosome component 10)
- ZCCHC10 (zinc finger CCHC-type containing 10)
- SYNPO (synaptopodin)
- ZC3H4 (zinc finger CCCH-type containing 4)
- FOXA1 (forkhead box A1)
- DTWD1 (DTW motif tRNA-uridine aminocarboxypropyltransferase 1)
- ZNF248 (zinc finger protein 248)
- BHLHE41 (basic helix-loop-helix family member e41)
- GBX2 (gastrulation brain homeobox 2)
- ZC3H7A (zinc finger CCCH-type containing 7A)
- RCBTB2 (RCC1 and BTB domain containing protein 2)
- TOE1 (target of EGR1, exonuclease)
- SRSF4 (serine and arginine rich splicing factor 4)
- LIF (LIF interleukin 6 family cytokine)
- BANP (BTG3 associated nuclear protein)
- ZNF692 (zinc finger protein 692)
- KEAP1 (kelch like ECH associated protein 1)
- NUP62 (nucleoporin 62)
- IFIT2 (interferon induced protein with tetratricopeptide repeats 2)
- CASD1 (CAS1 domain sialic acid O acetyltransferase 1)
- ITPKB (inositol-trisphosphate 3-kinase B)
- PLPP3 (phospholipid phosphatase 3)
- ARSJ (arylsulfatase family member J)
- NR2F1 (nuclear receptor subfamily 2 group F member 1)
- FJX1 (four-jointed box kinase 1)
- YARS2 (tyrosyl-tRNA synthetase 2)
- LUC7L2 (LUC7 like 2, pre-mRNA splicing factor)
- RIN2 (Ras and Rab interactor 2)
- GRPR (gastrin releasing peptide receptor)
- PLAU (plasminogen activator, urokinase)
- CYP27A1 (cytochrome P450 family 27 subfamily A member 1)
- WNT7A (Wnt family member 7A)
- PALMD (palmdelphin)
- INHBB (inhibin subunit beta B)
- MACROH2A2 (macroH2A.2 histone)
- CTCF (CCCTC-binding factor)
- LRIF1 (ligand dependent nuclear receptor interacting factor 1)
- TRIB3 (tribbles pseudokinase 3)
- SUV39H1 (SUV39H1 histone lysine methyltransferase)
- NRIP1 (nuclear receptor interacting protein 1)
- SH2D4A (SH2 domain containing 4A)
- VEGFC (vascular endothelial growth factor C)
- FST (follistatin)
- MEPCE (methylphosphate capping enzyme)
- ZNF532 (zinc finger protein 532)
- KBTBD4 (kelch repeat and BTB domain containing 4)
- MSL1 (MSL complex subunit 1)
- GUCY1A1 (guanylate cyclase 1 soluble subunit alpha 1)
- ZNF804A (zinc finger protein 804A)
- METTL4 (methyltransferase 4, N6-adenosine)
- KAT6B (lysine acetyltransferase 6B)
- ZNF165 (zinc finger protein 165)
- SERPINH1 (serpin family H member 1)
- NOD1 (nucleotide binding oligomerization domain containing 1)
- ACTMAP (actin maturation protease)
- ZNF787 (zinc finger protein 787)

Gene list: trichostatin A-6439
